Toll-Like Rewires Atp-Citrate Lyase GSE129497 1
Mus musculus, Enrichr library RNAseq Automatic GEO Signatures Mouse

Study: GSE129497
Set type: genes differentially expressed between conditions of a GEO RNA-seq study

Up-regulated or higher (250):
Abcc1, Abracl, Acod1, Acsl1, Adamts4, Adgrg6, Adgrl2, Aebp2, Aff1, Agtrap, Ampd3, Appl1, Arhgap31, Arhgef3, B3gnt2, Baz1a, Birc3, C3, Ca13, Calcrl, Casp4, Ccdc50, Ccl9, Ccnd2, Ccrl2,
Cd274, Cdv3, Cemip2, Cers6, Cflar, Chic2, Clec4e, Clec5a, Clic4, Cmpk2, Cp, Cpeb4, Ctsc, Cxcl10, Cxcl2, Cybb, Dcbld2, Ddhd1, Dgkh, Dnajc1, Dock10, Dram1, Dst, Dusp16, Eea1,
Ehd1, Eif1a, Eif2s2, Etf1, Ets2, Ezr, F11r, Fam177a, Fam241a, Fmnl2, Fnbp1l, Fosl2, Foxp1, Gadd45a, Gadd45b, Gas7, Gbp2, Gbp3, Gbp5, Gbp7, Gk, Gm11407, Gm16867, Gpd2, Gpr85,
Gspt1, Gsr, Gvin4, Hcls1, Herc6, Hif1a, Hivep2, Hivep3, Hk2, Cpd, Hsp90aa1, Icam1, Ifi203, Ifi205, Ifi211, Ifih1, Ifit2, Ift57, Igsf6, Ikbkb, Il12b, Il17ra, Il1b, Il1rn, Il23a,
Il4ra, Irak2, Irak3, Itga4, Itgal, Jak2, Kctd12, Kdm4a, Kdm6b, Klf6, Klf7, Kmt5a, Kpna3, Lacc1, Lad1, Larp1, Larp4b, Lcp2, Lmo4, Lyn, Lztfl1, Malt1, Mapkapk2, Mapkbp1, Marcksl1,
Marco, Mki67, Mmp13, Mmp14, Mndal, Msr1, Mtdh, Mthfd2, Mx2, Myadm, Myo10, N4bp1, Nfkb1, Nfkb2, Nfkbia, Nfkbie, Nfkbiz, Nlrp3, Notch1, Notch2, Nr3c1, Nrp2, Oasl1, Oasl2, Orai2,
Parp14, Pde4b, Peli1, Pfkl, Pim1, Pirb, Pla2g4a, Plagl2, Plek, Polr3d, Ppfibp1, Ppp1r15b, Ppp4r2, Prdx5, Procr, Psd, Psma6, Pstpip2, Ptafr, Ptges, Ptgs2, Ptpn1, Ptpn12, Ptpre, Ptprj,
Rab11fip1, Rap2c, Rapgef2, Rbpj, Rel, Rgl1, Rhoq, Rassf4, Rnd1, Rnf149, Rnf19a, Rsad2, Rtp4, Saa3, Samsn1, Sdc4, Sla, Septin11, Serp1, Serpinb2, Serpine1, Sgms1, Sh3bgrl2, Shisa3, Slamf7,
Slc15a3, Slc16a3, Slc31a1, Slc31a2, Slc39a14, Slc44a1, Slc4a7, Slc7a11, Slc7a2, Slco3a1, Slfn2, Slfn8, Snx10, Snx18, Snx20, Spaca6, Spryd7, Src, St3gal1, Stk40, Stx6, Syk, Syne2, Tab2, Tank,
Tasl2, Tax1bp1, Tes, Tet2, Tfec, Tle3, Tma16, Tnf, Tnfaip2, Tnfaip3, Tnfrsf1b, Tnip1, Tnip3, Lcp1, Tpm4, Traf1, Trim36, Ttc39c, Txnrd1, Vcan, Zc3h12a, Zc3h12c, Zfand3, Zfand5, Zfp619

Down-regulated or lower (250):
Paox, Inpp5d, Zdhhc14, Peak1, Nceh1, Ppp2r5c, Ivns1abp, Ulk2, Arhgap25, Nlrp1b, Tanc2, Kctd12b, Nav1, Cd84, Pparg, Ap1s2, Zbtb4, Nsd2, Pcp4l1, Rassf3, Enc1, Bltp2, Cdk18, Lig1, Kcnj2,
Tcf7l2, Myo1f, Fam168a, Lhfpl2, Parp1, BC005537, Tpm1, Apobec1, Plekho1, Hpgd, Klhl6, Kifap3, Rmnd1, Irf8, Ccpg1, Atad2, Mertk, Vgll4, Agap1, Ccnd1, Cep164, Atf3, Dapk1, Mxi1, Chd9,
Xpc, Rnf150, Fos, Tm6sf1, Erp29, Gpr65, Vegfa, Rgs2, Frmd4a, S1pr1, Hip1, Iqsec1, Mef2c, Rad50, Zfp704, Fgd4, Fli1, Il18bp, Itga6, Jmy, Atosa, Basp1, Wipf1, Mafb, Dync2i1,
Arhgap18, Cd180, Rnasel, Myo18a, Usf2, Stard9, Plcb2, Ehd4, Slc29a3, Gpr137b, Myo5a, Smc2, Glul, Aph1c, Fblim1, Vsir, Igf1, C3ar1, Irag2, Zbtb16, Cyren, Galc, Mtss1, 6430548M08Rik, Fbxl20,
Cln8, Arl4c, Pdcd4, Gcsh, Coro1c, Mfsd12, Engase, Rgs18, Retreg1, Kcnk13, H2ac25, Cx3cr1, Trem2, Znrf2, Rasgrp3, Dhrs7, Nav2, Pcyt1a, Asph, Cep250, Phactr2, Kcnn4, Hpgds, Gtf2i, Slc40a1,
Hacd4, Evi2a, Plekhm1, Jmjd1c, LTO1, Slc38a12, Il7r, Ophn1, Ldlrap1, Slc43a2, Celf2, Cirsr, Slc37a2, Ank, Osbpl8, Rnf128, Paqr7, Crot, Tnrc6b, Ttc7, Ssh2, Lair1, Atp6v0a1, Syne1, Arhgef40,
Setd7, Ywhah, Lat2, Jun, Pcyox1, Zfp36l1, Cttnbp2nl, Dock8, Cmas, Fam111a, Bin2, Serpinb6a, Pitpnc1, Cdca7l, Lpar6, Sesn1, Lbh, Tut4, Rassf2, Tmx4, Cnnm3, Map3k1, Tmem37, Otulinl, Zfp652,
Clec7a, Kitl, Crebrf, Hdac5, Gcnt1, Cenpe, Sgsh, Ski, Atrx, Cd93, Fcgr1, Eid1, Sdccag8, Numa1, Tbl1xr1, Mfsd6, Snx5, Tgfbr1, Pde3b, Arhgap45, Utrn, Fuca1, Ddi2, Cpt1a, Rfc1,
Lpl, Snx30, Specc1, Adap2, Atp13a2, Kif3a, Mxd4, Nfic, Abcd2, Cd300lb, Taok3, Arhgef6, Rab7b, Lpin2, Srpk2, Dusp3, Rcbtb2, Smarca2, Pdxk, Cgnl1, Mbnl1, Il6ra, Lrrc20, Atm, Sptbn1,
Lonrf3, Plin2, Abi3, Ptpra, Pcmtd1, Rap2a, Tbc1d32, Nrp1, Ing4, Haus8, Kdsr, Ncor2, B3gnt8, Pgm2l1, Arhgap27, Evl, Wwp1, Rasa3, Lipa, Cerk, Cdk19, Dnmt1, Zfp36l2, Iqce, Vps13c
